# BAFILOMYCIN A1

Organism: Homo sapiens
Source: PTMsigDB
Category: sites that change under a drug in P100 assays

Proteins with sites that go up (44):
- ABI1 (abl interactor 1): S183 up
- ACIN1 (apoptotic chromatin condensation inducer 1): S838 up
- AHNAK (AHNAK nucleoprotein): S1068 up; S1196 up; S2185 up; S2580 up; S4130 up; S4386 up; S4850 up; S5552 up; S819 up; T2845 up; T4564 up; T4766 up
- AHNAK2 (AHNAK nucleoprotein 2): S842 up
- AKT1S1 (AKT1 substrate 1): S183 up
- BIN1 (bridging integrator 1): S331 up
- C8orf33 (chromosome 8 open reading frame 33): T19 up
- CARHSP1 (calcium regulated heat stable protein 1): S30 up
- CASKIN2 (CASK interacting protein 2): S858 up
- CCT2 (chaperonin containing TCP1 subunit 2): S3 up
- FBL (fibrillarin rRNA 2'-O-methyltransferase): S124 up
- FLNA (filamin A): S1533 up
- HERC2 (HECT and RLD domain containing E3 ubiquitin protein ligase 2): S2454 up
- HMGN2 (high mobility group nucleosomal binding domain 2): S29 up
- HNRNPM (heterogeneous nuclear ribonucleoprotein M): S452 up; S575 up; S618 up
- HNRNPU (heterogeneous nuclear ribonucleoprotein U): S26 up
- HSPB1 (heat shock protein family B (small) member 1): S78 up
- KAT7 (lysine acetyltransferase 7): T88 up
- MTFR1 (mitochondrial fission regulator 1): S119 up
- NCBP1 (nuclear cap binding protein subunit 1): S22 up
- NUCLEOLIN (nucleolin multifunctional protein): S67 up
- PARP4 (poly(ADP-ribose) polymerase family member 4): S1722 up
- PDAP1 (PDGFA associated protein 1): S176 up
- PSMD11 (proteasome 26S subunit, non-ATPase 11): S14 up
- PUM1 (pumilio RNA binding family member 1): S209 up
- RAB7A (RAB7A, member RAS oncogene family): S72 up
- RAI14 (retinoic acid induced 14): S419 up
- RANBP1 (RAN binding protein 1): S60 up
- RPS6KB1 (ribosomal protein S6 kinase B1): S441 up
- SCYL2 (SCY1 like pseudokinase 2): T708 up
- SEPTIN7 (septin 7): T426 up
- SH3GL1 (SH3 domain containing GRB2 like 1, endophilin A2): S2 up
- SNRPA (small nuclear ribonucleoprotein polypeptide A): T131 up
- SNRPD2 (small nuclear ribonucleoprotein D2 polypeptide): S2 up
- SON (SON DNA and RNA binding protein): S1026 up
- SPTBN1 (spectrin beta, non-erythrocytic 1): T2328 up
- SRRM2 (serine/arginine repetitive matrix 2): T2409 up; S297 up
- TCOF1 (treacle ribosome biogenesis factor 1): S906 up
- THRAP3 (thyroid hormone receptor associated protein 3): S575 up
- TP53BP1 (tumor protein p53 binding protein 1): S1618 up
- TRAFD1 (TRAF-type zinc finger domain containing 1): S470 up
- VIM (vimentin): S39 up; S420 up; S430 up; S5 up; S72 up; T446 up
- ZC3H11A (zinc finger CCCH-type containing 11A): S290 up
- ZNF318 (zinc finger protein 318): S1856 up

Proteins with sites that go down (10):
- ARHGEF26 (Rho guanine nucleotide exchange factor 26): S80 down
- MBD3 (methyl-CpG binding domain protein 3): S85 down
- MTDH (metadherin): S568 down
- NCOA3 (nuclear receptor coactivator 3): S728 down
- NEMF (nuclear export mediator factor): S417 down
- PML (PML nuclear body scaffold): S505 down
- PPP1R35 (protein phosphatase 1 regulatory subunit 35): S52 down
- RSF1 (remodeling and spacing factor 1): S570 down
- SF3B2 (splicing factor 3b subunit 2): S307 down
- WWC3 (WWC family member 3): S563 down

Proteins with sites that go both ways (1):
- NPM1 (nucleophosmin 1): S70 down; S260 up
